Organism: Homo sapiens
Source: Enrichr library LINCS L1000 Chem Pert
Set type: genes differentially expressed after treatment with a drug or compound
Resource: https://clue.io/

Up-regulated or higher (59):
ASS1, TCIM, ATF4, GRIA2, SHMT2, ENPP2, WARS1, LITAF, SLC1A4, DDIT4, ALDOB, SORBS1, SNHG32, CSTA, CBS, MTHFD2, CALB1, TSC22D3, PRKACB, NEFL, SULF1, CCPG1, STMN2, STAT1, CEBPG,
MME, ASNS, ISG20, SATB1, SLC38A1, TPD52L1, SLC7A11, PMAIP1, HOXC10, PSAT1, MARS1, GARS1, PHGDH, SEL1L3, ALDH2, TRIB3, PCK2, YARS1, HLA-DMA, EGF, CHAC1, CAST, IRS2, GCH1, AARS1,
SLC3A2, PENK, STIMATE, TMEM47, IFRD1, GSAP, PIR, TAC1, XPOT

Down-regulated or lower (52):
- VCAN (versican)
- CANT1 (calcium activated nucleotidase 1)
- NOTCH2 (notch receptor 2)
- GNG11 (G protein subunit gamma 11)
- TM4SF1 (transmembrane 4 L six family member 1)
- PLOD2 (procollagen-lysine,2-oxoglutarate 5-dioxygenase 2)
- CCL2 (C-C motif chemokine ligand 2)
- INSIG1 (insulin induced gene 1)
- AK4 (adenylate kinase 4)
- DCBLD2 (discoidin, CUB and LCCL domain containing 2)
- CA12 (carbonic anhydrase 12)
- TFPI (tissue factor pathway inhibitor)
- FN1 (fibronectin 1)
- GLIPR1 (GLI pathogenesis related 1)
- SOX9 (SRY-box transcription factor 9)
- FAM162A (family with sequence similarity 162 member A)
- CAV1 (caveolin 1)
- F2RL1 (F2R like trypsin receptor 1)
- SEMA3C (semaphorin 3C)
- SPAG4 (sperm associated antigen 4)
- GNA15 (G protein subunit alpha 15)
- STC1 (stanniocalcin 1)
- PDGFC (platelet derived growth factor C)
- HMGCS1 (3-hydroxy-3-methylglutaryl-CoA synthase 1)
- FAM3C (FAM3 metabolism regulating signaling molecule C)
- MSMO1 (methylsterol monooxygenase 1)
- TFRC (transferrin receptor)
- PHLDA2 (pleckstrin homology like domain family A member 2)
- P4HA1 (prolyl 4-hydroxylase subunit alpha 1)
- BNIP3 (BCL2 interacting protein 3)
- DHCR7 (7-dehydrocholesterol reductase)
- FABP5 (fatty acid binding protein 5)
- ANPEP (alanyl aminopeptidase, membrane)
- SRPX (sushi repeat containing protein X-linked)
- SLC16A3 (solute carrier family 16 member 3)
- GATA6 (GATA binding protein 6)
- BHLHE41 (basic helix-loop-helix family member e41)
- EMP3 (epithelial membrane protein 3 (MAM blood group))
- SRGN (serglycin)
- WNT5A (Wnt family member 5A)
- DHCR24 (24-dehydrocholesterol reductase)
- HLA-DRA (major histocompatibility complex, class II, DR alpha)
- SERPINE2 (serpin family E member 2)
- KDM3A (lysine demethylase 3A)
- PI3 (peptidase inhibitor 3)
- DHRS2 (dehydrogenase/reductase 2)
- LIF (LIF interleukin 6 family cytokine)
- S100A7 (S100 calcium binding protein A7)
- ID1 (inhibitor of DNA binding 1)
- IER3 (immediate early response 3)
- SQLE (squalene epoxidase)
- LAPTM5 (lysosomal protein transmembrane 5)

Gene set: LJP006 HA1E 24H-HG-6-64-01-0.12
